# Penicillin G-243 mg/kg in Saline-Rat-Kidney-3d

Organism: Rattus norvegicus
Source: Enrichr library DrugMatrix
Set type: genes differentially expressed in rat or human cells and tissues after a compound
Resource: https://ntp.niehs.nih.gov/drugmatrix/

Up-regulated or higher (319):
Aadat, Abhd17c, Acat1, Ackr3, Acta2, Acy1, Auh, Akr1b1, Alb, Anapc11, Anp32a, Anxa1, Apoo, Araf, Arl6ip5, As3mt, Atp1b1, Atp5f1a, Atp5f1c, Atp5f1d, Atp5mc1, Atp5mf, Atp5pb, Atp5po, Atp6v1f,
Bex3, Brk1, Btf3, Btf3l4, Btg2, C18h18orf32, C1qb, C5h1orf210, Calm2, Calml4, Ccdc22, Ccn2, Cct2, Cd63, Cdc50a, Cdh1, Cdk1, Cdo1, Cebpd, Chchd3, Chpt1, Ciao2a, Clic5, Clta, Cltc,
Cltrn, Cmbl, Cnn3, Col4a5, Col6a3, Commd6, Comt, Cox14, Cox7b, Crem, Csrp1, Cstb, Cxcl1, Cxcl10, Dao, Dcun1d5, Depp1, Dnajb9, Dnpep, Dstn, Dusp11, Eci3, Eef1b2, Eif2s2, Eif5,
Eln, Emc3, Epb41l5, Ephx2, Etfb, Fabp4, Fam111a, Fam120a, Fasn, Fbp1, Fbxo22, Fbxw5, Fgf9, Fhl1, Fkbp5, Fth1, Fuca1, Fxyd2, Gc, Gchfr, Gdf15, Gem, Ggh, Gk, Gldc,
Glod5, Glrx3, Gnpnat1, Gpat4, Gpc4, Gpx3, Gsta3, H1f0, Hadhb, Hao2, Hdip1, Herpud1, Hif1a, Hmgb1, Hmgn1, Hnrnpm, Hopx, Hsbp1, Hsd17b10, Hspa8, Hspbap1, Hspe1, Hypk, Id2, Ifngr1,
Ifrd1, Immt, Ipmk, Irf2bpl, Ivd, Kgd4, Klf6, Klf9, Kmt2b, Krcc1, Krt7, Lage3, Lamb1, Laptm4b, Ldhal1, Lgals3, Lmcd1, LOC103690178, LOC494529, Lrpprc, Ltap1, Lypla1, Lyz2, Mal2, Mcrip2,
Mdh2, Med21, Memo1, Mgp, Mif, Mpc1, Mrpl53, Mrps23, Mrps35, Mrps5, Msrb1, Myh9, Naxd, Ncbp1, Ndel1, Ndfip1, Ndrg1, Ndufa3, Ndufb7, Ndufb8, Ndufs2, Ndufs6, Nfe2l2, Nifk, Ninj1,
Nit2, Nlgn2, Nme2, Nop10, Nrep, Nt5e, Nubp1, Os9, Park7, Pcbp4, Pcca, Pck1, Pdcd2, Pdk2, Pecr, Per1, Pgcka1, Pgk1, Pisd, Plaat3, Plac8, Plekhb2, Plpbp, Pmpca, Pnpla2,
Pnrc1, Polr2f, Popdc2, Ppm1f, Ppp1r1a, Prdx1, Prdx2, Prph, Psat1, Psma6, Psmb4, Psme1, Ptcd3, Pth2r, Pts, Rab17, Rab5if, Ran, Rarres2, Rbbp7, Rbm8a, Rbp1, Rdh16, Resf1, Retreg1,
Rfk, RGD1565157, Rhcg, Rhoc, Rida, Rin2, Ripk4, Rnf130, Rpl10, Rpl10a, Rpl13a, Rpl32, Rpl35a, Rpl6, Rps10, Rps11, Rps17, Rps19, Rps20, Rps5, Rps6, Rps7-ps20, Rps8, Rpsa, Rtcb,
S100a16, S100a4, Scoc, Scrn2, Selenof, Selenoh, Selenop, Selenow, Serf2, Sert1, Sik1, Slc22a12, Slc4a4, Slco1a8, Smad5, Snrnp200, Snx5, Son, Spp1, Srrm2, Srsf5, Ssr2, Stx7, Sub1, Sult1c2a,
Tacr1, Taf11, Tagln, Tagln2, Tarbp2, Tbca, Tbce, Tgoln2, Timm10, Timm23, Tmbim6, Tmem11, Tmem150a, Tmem252, Tnfrsf12a, Tomm20, Trak1, Tsc22d1, Tsc22d3, Tsku, Txn1, Txndc12, Tyrobp, Uba2, Ube2b,
Ubl3, Ugp2, UGT1A6, Umod, Uqcrh, Use1, Utp3, Vegfa, Vps29, Vps51, Washc3, Wdr1, Ybx1, Yipf1, Ywhae, Zc3h15-ps3, Zfand6, Zfp354a, Zfp638

Down-regulated or lower (281):
Gatm Ubr7 Baz1b Gamt Slc17a5 Pabir1 Rpl29 Echdc2 Clpx Slc22a2 Odc1 Acadvl Ppa1 Lrpap1 Fhl2 Ccdc47 Agpat1 Luc7l2 Glyatl2 Snx3 Cycs Adam15 Tspan3 Fahd1 Hmga2
Tprg1l Thap3 Slc29a3 Sephs2 Aldh6a1 Ndufa5 Gga3 Stard7 Jagn1 RGD1564906 Lad1 G6pc1 Ndufaf8 Calm3 Copb2 Neurl2 Coprs Serping1 Mvd Kctd6 Glod4 Mgst1 Epcam Dpp4 Tsen34
Nudt16l1 Atp6v1c1 Pklr Ctbp1 PTHR1 Psmb3 Cndp1 Id3 Tmem147 Pyroxd2 Pxmp2 Sdhd Rab29 Fam98a Armc10 Rbis Gclc Slc35b3 Rbm10 Rpl23 Coa5 Bzw1 Nfib Inhbe Tmem50a
Bckdhb Uqcrc2 Abhd14b Ak3 Timm21 Lamp1 Scnm1 Taldo1 Tmem256 Tff3 Msl2 Klk1b3 Ubqln4 C13h1orf115 Sf3b2 Rtl8a Ndufb10 Tmlhe Fn3k Rmnd5a Slc3a1 Eef2 Inmt Acaa2 Pah
Manbal Ubl4a RGD1561181 LOC302085 Pccb Slc22a1 Clk2 Ndufs7 Mogs Prps1 Prkar2a Macrod1 Mgat3 Psmg1 Akr1a1 Crtap Ypel3 Anp32e St3gal6 Tcea3 Cx3cl1 Tubb4b Phb2 Rraga Rock2
Sec11a Eif4g2 Ube2z Cth Acss2 Mrpl52 Spp2 Cisd1 Sptbn1 Hbs1l Ldhd Folr1 Bsg Vps36 Sumo3 Mrpl28 Slc25a36 Sgta Fbln5 Ciapin1 Akr7a3 Sdhb Csde1 Cotl1 Maf
Babam1 Nipsnap1 Tst Tram1 Ctdsp1 Hibadh Slc27a2 Larp4b Nr1h4 Lhpp Xpo7 Prlr Haao Septin4 Mpnd Crym Swi5 Grhpr Wdr83os Tmem14c Arl15 Oplah Uso1 Cyp4a8 Galnt11
Erp29 Gars1 Mrfap1 Serp1 Atp6v0e2 Hnrnpk Psmc2 Adss2 Slc6a18 Ethe1 Gstt3 Cxxc5 Apoe Osgin1 Degs1 Defb1 Rhot1 Gstp1 Usp5 Tcp1 Mesd Arl2bp Thnsl2 Amfr Stmn1
Rab11a Cyp2e1 Nme1 Ezr Snn Psma4 Rpl39 Psph Kifc1 Acyp1 Hnmt C1qbp Cdipt Cisd3 Tubb5 Abhd14a Smpd1 Sparc Rnpep Tpt1 Nit1 Micos10 Alad Prss8 Wbp2
Npc2 Upb1 Dhrs1 Atp6ap2 Glul Nedd4 Agxt2 Ppp2ca Snw1 Setd3 Ddc Aifm1 Cyb5a Cryz Perp Rpl12 Tmem176a Nr2f2 Cggbp1 Ddx27 Fst Nedd8 Manba Urod Vdac2
Atp5mc2 G0s2 Itm2c Bri3 Lrp2 Atp6v1a Acaa1b Slc22a18 Espn Aspg Thada Hspa5 Igfbp5 Gsta2 Cyp51 Dpp7 Mbd3 Slc25a30 Med25 Copz1 Fmo1 Akt1 Vps25 Ldhb Pgam1
Mtx2 Slpi Ccng1 Hacl1 Mrpl10 Ndufv2
